# CRCGN013_HEPG2_24H:L02

Organism: Homo sapiens
Source: Harmonizome dataset Carcinogenome Chemical Perturbation Carcinogenicity Signatures
Set type: small molecule perturbation
Association: gene-small molecule perturbation associations by differential expression of gene following small molecule perturbation
Measurement: gene expression by L1000 assay

p-nitroaniline 19.9 um perturbation at 24 h in HEPG2 (Carcinogenome)

Increased expression (20):
RRS1 LCN2 CIAO3 NUDT9 GFOD1 NOTCH1 ANO10 ADRB2 CXCL2 UBQLN2 HLA-DRA LSR PACSIN3 C2CD2 PPARG COPS5 SNX7 SMARCD2 ADGRE5 EZH2

Decreased expression (27):
SLC35F2, CDC20, UBE3C, PPP2R5E, THAP11, CD320, HAT1, CAB39, UGDH, TARBP1, CNDP2, NT5DC2, NRIP1, IARS2, OXA1L, TCERG1, MAPK13, FGFR4, RAI14, TLR4, GNAS, ST6GALNAC2, HMGCS1, WASHC4, SNX11,
EGF, EIF5
